Organism: Homo sapiens
Source: Enrichr library LINCS L1000 Chem Pert
Set type: genes differentially expressed after treatment with a drug or compound
Resource: https://clue.io/

Up-regulated or higher (98):
AKR7A3 ALDH3B2 ANKRD10 ANO1 ANXA3 AREG ARHGEF18 BAZ1A BCL11A BCL6 CA2 CCDC92 CCNB1IP1 CES1 CHERP CHORDC1 COCH COMP CSNK2A2 DDIT3 DDX39A DHRS7 DLX5 DNAJB2 EGFR
EYA2 FABP4 FAS FOXJ3 GADD45A GADD45B GAS1 GCH1 GLUL H2AC25 H2BC12 H2BC12L HECA HERC5 HSPH1 IER5 ITGA7 KLK5 KRT16 KRT17 KRT23 KRT5 LUC7L3 MAX MED17
MSX1 MT1E MT1X NCF2 NELL2 NOTCH3 NUP58 OLFML2A P4HTM PARP6 PGF PI3 PLAC8 PMAIP1 PODXL PPP1R13L PROM1 RALGDS RBM6 RMND5A RNF10 RNF6 RNMT RSL1D1 S100A2
SCAND1 SCGB2A2 SCO2 SERPINB2 SERPINB3 SERPINB4 SESN1 SLC1A3 SLC35F2 SLC39A6 SLC6A8 SPAG9 ST6GALNAC2 STX3 TAF1D TCF4 TENT5A TFF1 TFF3 TLR2 TNFRSF10B TSC22D3 UFM1

Down-regulated or lower (157):
TGM2 PDGFD HAS2 NRP1 IL1R1 FGB DAB2 CFH DHCR24 ENPP2 YWHAQ NCALD SRSF3 HIGD1A NR2F1 C3 CDH6 FGG COL3A1 SERINC5 MTSS1 RBKS ABCD3 CLU WWTR1
SSBP2 CAST COL18A1 AMIGO2 GULP1 APOC1 PSIP1 WNT5A TFPI2 ABCC4 PTGDS RER1 ADI1 BICC1 NDUFS4 CIRBP SKIC8 CFHR2 RPS11 ARL4C MAL PDGFRA CYB5A UQCRC2 HACD1
RIN2 TARP CLDN3 C1QA FGA DNM1 PLPP1 UGP2 KRT20 TMEM14B IGHM LRRC17 BAG2 LGALS3BP LBP CFI SERPINI1 EIF5A AMDHD2 LTBP1 CTSC DLK1 ACTG2 MBP B9D1
C7 SYT1 CCL2 FABP7 DMAC2L S100A8 TCTA LPXN STAT1 FEZ2 UPK1B CD24 UFSP2 ACOT13 STAMBP TXNDC9 FGFR3 CPS1 GPR37 CPD TM4SF1 PFKP PHACTR2 PSMD4 COL6A3
ST3GAL5 STC1 NEFH SOX9 PCCB AQP3 TCF21 AKR1C3 EDNRB NAV3 SKAP2 TFPI STMN1 PLPP2 FAH TF LXN VSNL1 COL1A2 NDNF SCNN1A SNAP25 LAPTM4B SPAG4 ANXA4
PHKB HNF1B SRGN AKR1C1 SLC16A4 THBS1 ERMP1 C5 PHLDA1 QSOX1 SCARB1 ADH1B MARCHF6 SPON2 PLA2G2A VCAM1 AKR1C2 ATF5 SMARCA1 RGS2 PAPSS2 GSTT1 CAMK2N1 GNG11 LGR4
ELF3 CP GALE TOX3 SERPINE2 TGFBR2 PON2

Set: LJP006 A549 24H-A443654-0.37
